Organism: Homo sapiens
Source: Harmonizome dataset LINCS L1000 CMAP Signatures of Differentially Expressed Genes for Small Molecules
Set type: small molecule perturbation
Association: gene-small molecule associations by differential expression of gene following small molecule perturbation
Measurement: gene expression by L1000 assay

Increased expression (52):
1060P11.3, ACKR3, AP1M2, ARMCX2, ASS1, ATF3, BCL2A1, BEX4, BTG2, CCL20, CDKN1A, COMP, CPE, DDB2, DDX60, DHRS7, EEF1A2, EGR1, ELF1, ESR1, GADD45A, H2AC6, H2BC12, H2BC5, HERC6,
HOOK2, IFI27, IGKV4-1, ISG15, ISG20, KIAA0753, KRT23, KRT8, LGALS4, MAFF, MAP1LC3B, NR4A2, OASL, PCK1, PEG3, PLAGL1, PROM1, RABGGTB, RIOK3, RSAD2, RSL1D1, SESN1, SLC39A6, SULT1A1, TIPARP,
TRIM22, UFM1

Decreased expression (100):
ADI1, APOD, AQP3, ARHGDIB, ASPM, ATAD2, AUTS2, BASP1, BUB1, CCNA2, CCNE2, CCNF, CDC25A, CDC25B, CDC6, CDK1, CENPA, CENPE, CENPF, CEP55, CIT, CLU, COL9A3, CORO1A, CTSC,
DHFR, DKK1, DNM1, DPYSL2, EFEMP1, ENO1, EPB41L2, EXO1, FABP5, FABP7, FEN1, FGFR3, FOXM1, GTSE1, HJURP, HMGB2, HNRNPA2B1, IGFBP2, IGFBP5, JADE2, KANK1, KIF11, KIF14, KIF15, KIF18B,
KRT6A, KRT6B, LMNB2, MAP4K4, MAP7, MCM10, MCM5, MEX3D, MGP, MKI67, MYBL2, NAP1L1, NAV3, NCAPG, NCAPG2, NCAPH, NEIL3, NFIB, PBK, PKP4, PLK4, POLE2, PSIP1, PTMA, RFC2,
RRM2, S100A10, SEMA4D, SFRP1, SHCBP1, SMC2, SMC4, SNAP25, SPARC, SPC25, SPTBN1, ST3GAL5, STC1, STMN1, SUV39H1, SYT1, TACC3, TACSTD2, TGM2, TOP2A, TUBB, TUBB4B, UBE2C, ZNF185, ZNF22

Set: BRD-K93747373_HG-5-113-01_A375_24_h_1.11_um
